Gene list: BRD-K86472598_-666_A375_6.0_h_10.0_um
Species: Homo sapiens
Database: Harmonizome dataset LINCS L1000 CMAP Signatures of Differentially Expressed Genes for Small Molecules
Set type: small molecule perturbation
Association: gene-small molecule associations by differential expression of gene following small molecule perturbation
Measurement: gene expression by L1000 assay

Increased expression (59):
- ID4 (inhibitor of DNA binding 4)
- BAMBI (BMP and activin membrane bound inhibitor)
- VTCN1 (V-set domain containing T cell activation inhibitor 1)
- DEPTOR (DEP domain containing MTOR interacting protein)
- ID2 (inhibitor of DNA binding 2)
- ZNF331 (zinc finger protein 331)
- DUSP2 (dual specificity phosphatase 2)
- PMAIP1 (phorbol-12-myristate-13-acetate-induced protein 1)
- KRT81 (keratin 81)
- ID1 (inhibitor of DNA binding 1)
- INHBA (inhibin subunit beta A)
- ID3 (inhibitor of DNA binding 3)
- DUSP1 (dual specificity phosphatase 1)
- TSPAN7 (tetraspanin 7)
- CALML5 (calmodulin like 5)
- H2BC8 (H2B clustered histone 8)
- KLF10 (KLF transcription factor 10)
- 1060P11.3
- MZB1 (marginal zone B and B1 cell specific protein)
- ZFP36 (ZFP36 zinc finger CCCH-type)
- HERPUD1 (homocysteine inducible ER protein with ubiquitin like domain 1)
- NR4A1 (nuclear receptor subfamily 4 group A member 1)
- H2BC12 (H2B clustered histone 12)
- TIMP3 (TIMP metallopeptidase inhibitor 3)
- RGS1 (regulator of G protein signaling 1)
- KLF6 (KLF transcription factor 6)
- JUNB (JunB proto-oncogene, AP-1 transcription factor subunit)
- DNAJB1 (DnaJ heat shock protein family (Hsp40) member B1)
- DHRS2 (dehydrogenase/reductase 2)
- SERPING1 (serpin family G member 1)
- EGR1 (early growth response 1)
- MUC16 (mucin 16, cell surface associated)
- BGN (biglycan)
- NR4A2 (nuclear receptor subfamily 4 group A member 2)
- ATF3 (activating transcription factor 3)
- DUSP5 (dual specificity phosphatase 5)
- IGL (immunoglobulin lambda locus)
- CCN2 (cellular communication network factor 2)
- ADM (adrenomedullin)
- IGKC (immunoglobulin kappa constant)
- H3-3B (H3.3 histone B)
- H2BC10 (H2B clustered histone 10)
- H1-2 (H1.2 linker histone, cluster member)
- PPP1R15A (protein phosphatase 1 regulatory subunit 15A)
- GAS6 (growth arrest specific 6)
- PDE8B (phosphodiesterase 8B)
- CTSZ (cathepsin Z)
- BTG2 (BTG anti-proliferation factor 2)
- KRT15 (keratin 15)
- H2BC7 (H2B clustered histone 7)
- H2BC12L (H2B clustered histone 12 like)
- PLAU (plasminogen activator, urokinase)
- LRRC15 (leucine rich repeat containing 15)
- CDKN1A (cyclin dependent kinase inhibitor 1A)
- GADD45B (growth arrest and DNA damage inducible beta)
- JUN (Jun proto-oncogene, AP-1 transcription factor subunit)
- HSPA6 (heat shock protein family A (Hsp70) member 6)
- MEIS2 (Meis homeobox 2)
- SFRP4 (secreted frizzled related protein 4)

Decreased expression (36):
- DRAM1 (DNA damage regulated autophagy modulator 1)
- LPGAT1 (lysophosphatidylglycerol acyltransferase 1)
- CD24 (CD24 molecule)
- SLC7A11 (solute carrier family 7 member 11)
- CA12 (carbonic anhydrase 12)
- AUTS2 (activator of transcription and developmental regulator AUTS2)
- MAPK6 (mitogen-activated protein kinase 6)
- BASP1 (brain abundant membrane attached signal protein 1)
- OXSR1 (oxidative stress responsive kinase 1)
- SP3 (Sp3 transcription factor)
- CHSY1 (chondroitin sulfate synthase 1)
- PCLAF (PCNA clamp associated factor)
- DCLK1 (doublecortin like kinase 1)
- CCL20 (C-C motif chemokine ligand 20)
- RPS11 (ribosomal protein S11)
- PCNA (proliferating cell nuclear antigen)
- FKBP1A (FKBP prolyl isomerase 1A)
- RAB13 (RAB13, member RAS oncogene family)
- MAOA (monoamine oxidase A)
- CXCL14 (C-X-C motif chemokine ligand 14)
- ATXN1 (ataxin 1)
- PHF20 (PHD finger protein 20)
- MGAT2 (alpha-1,6-mannosyl-glycoprotein 2-beta-N-acetylglucosaminyltransferase)
- CXCL6 (C-X-C motif chemokine ligand 6)
- PRNP (prion protein (Kanno blood group))
- CXCL1 (C-X-C motif chemokine ligand 1)
- TFPI (tissue factor pathway inhibitor)
- LBR (lamin B receptor)
- GDE1 (glycerophosphodiester phosphodiesterase 1)
- OSBPL8 (oxysterol binding protein like 8)
- NRIP1 (nuclear receptor interacting protein 1)
- RETREG1 (reticulophagy regulator 1)
- MAF (MAF bZIP transcription factor)
- DUSP4 (dual specificity phosphatase 4)
- YME1L1 (YME1 like 1 ATPase)
- HOXA10 (homeobox A10)
